Set: CPC006 WSUDLCL2 6H-chr 2797-80.0
Species: Homo sapiens
Database: Enrichr library LINCS L1000 Chem Pert
Set type: genes differentially expressed after treatment with a drug or compound
Resource: https://clue.io/

Up-regulated or higher (80):
- AKIRIN2-AS1
- ANGPT2 (angiopoietin 2)
- DDB1 (damage specific DNA binding protein 1)
- ISG20 (interferon stimulated exonuclease gene 20)
- CBLL1 (Cbl proto-oncogene like 1)
- COA1 (cytochrome c oxidase assembly factor 1)
- JUN (Jun proto-oncogene, AP-1 transcription factor subunit)
- NPHS2 (NPHS2 stomatin family member, podocin)
- CYP2W1 (cytochrome P450 family 2 subfamily W member 1)
- ABHD6 (abhydrolase domain containing 6, acylglycerol lipase)
- NPHS1 (NPHS1 adhesion molecule, nephrin)
- IFT122 (intraflagellar transport 122)
- MVB12B (multivesicular body subunit 12B)
- ENPP1 (ectonucleotide pyrophosphatase/phosphodiesterase 1)
- LAMB4 (laminin subunit beta 4)
- CASKIN2 (CASK interacting protein 2)
- FRY (FRY microtubule binding protein)
- TMEM258 (transmembrane protein 258)
- PKLR (pyruvate kinase L/R)
- CCL25 (C-C motif chemokine ligand 25)
- DYNC2LI1 (dynein cytoplasmic 2 light intermediate chain 1)
- PDGFRA (platelet derived growth factor receptor alpha)
- DRD2 (dopamine receptor D2)
- GRID2 (glutamate ionotropic receptor delta type subunit 2)
- ERLIN1 (ER lipid raft associated 1)
- KRT5 (keratin 5)
- WASHC3 (WASH complex subunit 3)
- PLCB3 (phospholipase C beta 3)
- CYSLTR2 (cysteinyl leukotriene receptor 2)
- PAX4 (paired box 4)
- CCND2 (cyclin D2)
- CDH3 (cadherin 3)
- IL6ST (interleukin 6 cytokine family signal transducer)
- ANP32A (acidic nuclear phosphoprotein 32 family member A)
- DNMT1 (DNA methyltransferase 1)
- CDC14B (cell division cycle 14B)
- ADAM20 (ADAM metallopeptidase domain 20)
- ABCD3 (ATP binding cassette subfamily D member 3)
- TRAPPC3 (trafficking protein particle complex subunit 3)
- CDH6 (cadherin 6)
- MTMR8 (myotubularin related protein 8)
- SOX11 (SRY-box transcription factor 11)
- INHBE (inhibin subunit beta E)
- C2CD5 (C2 calcium dependent domain containing 5)
- PLCE1 (phospholipase C epsilon 1)
- EPOR (erythropoietin receptor)
- RBM15B (RNA binding motif protein 15B)
- ANXA2P2 (annexin A2 pseudogene 2)
- ZNF821 (zinc finger protein 821)
- PTPRJ (protein tyrosine phosphatase receptor type J)
- HOXB8 (homeobox B8)
- OPRM1 (opioid receptor mu 1)
- CCNC (cyclin C)
- KRIT1 (KRIT1 ankyrin repeat containing)
- TMT1A (thiol methyltransferase 1A)
- ASRGL1 (asparaginase and isoaspartyl peptidase 1)
- GYS1 (glycogen synthase 1)
- ATP6V0B (ATPase H+ transporting V0 subunit b)
- ITGA4 (integrin subunit alpha 4)
- AKAP13 (A-kinase anchoring protein 13)
- CEP76 (centrosomal protein 76)
- DNAH9 (dynein axonemal heavy chain 9)
- ABR (ABR activator of RhoGEF and GTPase)
- RREB1 (ras responsive element binding protein 1)
- COL8A2 (collagen type VIII alpha 2 chain)
- ZNHIT3 (zinc finger HIT-type containing 3)
- IFNA2 (interferon alpha 2)
- CDHR1 (cadherin related family member 1)
- SLC26A1 (solute carrier family 26 member 1)
- PRY (PTPN13 like Y-linked)
- TBC1D9 (TBC1 domain family member 9)
- CEP97 (centrosomal protein 97)
- TRIB3 (tribbles pseudokinase 3)
- ADH5 (alcohol dehydrogenase 5 (class III), chi polypeptide)
- TESK1 (testis associated actin remodelling kinase 1)
- ZNF83 (zinc finger protein 83)
- TRIM13 (tripartite motif containing 13)
- DUSP3 (dual specificity phosphatase 3)
- AKR1A1 (aldo-keto reductase family 1 member A1)
- CPD (carboxypeptidase D)

Down-regulated or lower (38):
- ACO2 (aconitase 2)
- ACOT7 (acyl-CoA thioesterase 7)
- ADD3 (adducin 3)
- AKR7A3 (aldo-keto reductase family 7 member A3)
- ANO10 (anoctamin 10)
- ATXN7L1 (ataxin 7 like 1)
- BAZ2A (bromodomain adjacent to zinc finger domain 2A)
- BHMT2 (betaine--homocysteine S-methyltransferase 2)
- CD63 (CD63 molecule)
- CDC20 (cell division cycle 20)
- CDK16 (cyclin dependent kinase 16)
- CDK2 (cyclin dependent kinase 2)
- COL4A3 (collagen type IV alpha 3 chain)
- CPNE6 (copine 6)
- CPOX (coproporphyrinogen oxidase)
- CTSD (cathepsin D)
- CTSE (cathepsin E)
- DNAH3 (dynein axonemal heavy chain 3)
- DNAJC9 (DnaJ heat shock protein family (Hsp40) member C9)
- DSG2 (desmoglein 2)
- EHD2 (EH domain containing 2)
- EHMT1 (euchromatic histone lysine methyltransferase 1)
- ERG28 (ergosterol biosynthesis 28 homolog)
- FOXN2 (forkhead box N2)
- GMNN (geminin DNA replication inhibitor)
- GPAA1 (glycosylphosphatidylinositol anchor attachment 1)
- HTATSF1 (HIV-1 Tat specific factor 1)
- IKBKB (inhibitor of nuclear factor kappa B kinase subunit beta)
- IL13RA1 (interleukin 13 receptor subunit alpha 1)
- ITGB2 (integrin subunit beta 2)
- KCNJ5 (potassium inwardly rectifying channel subfamily J member 5)
- MELK (maternal embryonic leucine zipper kinase)
- NTRK2 (neurotrophic receptor tyrosine kinase 2)
- PPID (peptidylprolyl isomerase D)
- RAB11FIP2 (RAB11 family interacting protein 2)
- RAB31 (RAB31, member RAS oncogene family)
- RALB (RAS like proto-oncogene B)
- SGF29 (SAGA complex associated factor 29)
